Organism: Homo sapiens
Source: Enrichr library LINCS L1000 Chem Pert
Set type: genes differentially expressed after treatment with a drug or compound
Resource: https://clue.io/

Up-regulated or higher (60):
ADH1B, AQP9, ATF3, BEX1, CA1, CA2, CDH11, CDKN1A, CEACAM1, CEBPA, CHI3L1, CPNE3, CSRP2, CXADR, DKK3, DUSP1, EDNRA, EGFR, FHL1, FPR1, GJA1, GPX1, H1-2, H2AC6, H2BC5,
IFI44L, IFIT1, JUN, KLF2, KLF9, LEFTY1, LPL, LRRN3, LTBP1, LTF, LUM, MAOB, MYH11, NAMPT, NDN, NEBL, NOSIP, NREP, PAPSS2, PBX1, PDLIM3, PLA2G2A, POSTN, PPP1R13B, REEP1,
RHOB, RHOBTB3, SLC26A2, SLC4A4, SOX9, SRGN, THY1, TRBC1, TSPAN5, VPS35

Down-regulated or lower (10):
ABHD4, AQP3, CD55, CLGN, COCH, LSM14A, MDK, NRIP1, PFDN4, PRG2

Set: LJP006 BT20 3H-BI-2536-0.12
